# Panobinostat_CHP-212

Organism: Homo sapiens
Source: Harmonizome dataset Tahoe Therapeutics Tahoe 100M Perturbation Atlas
Set type: drug perturbation
Association: gene-drug perturbation associations by differential expression of gene following drug perturbation
Measurement: gene expression by RNA-seq

Panobinostat perturbation in CHP-212 cell line (Tahoe Therapeutics)

Increased expression (100):
DST, PCDH9, MYH9, SMYD3, B3GALT1, SEPTIN9, DPH6, LRBA, NCAM1, PPM1E, ASPH, MIB1, MAML3, DTNA, ST6GALNAC3, ATXN1, DNM3, ITPRID2, PCNX2, CADM2, ARHGEF10, PDE4D, PLEC, AGAP1, NGLY1,
MAN1A2, RABGAP1L, NR6A1, MDGA2, PELI1, LARGE1, HS6ST3, UACA, GLS2, ITPR2, CNTN1, RERE, EFNA5, TAOK3, RPL3, FN1, SPAG16, GSE1, GTF3C1, HDAC8, ZNRF1, SOX5, GLI3, CEP112, MEGF9,
TMTC2, PTTG1IP, SLC2A13, FRMD6, GMDS, CCDC57, CNTN4, AGTPBP1, DNMBP, SLC60A2, ERGIC2, TRAPPC9, SLC2A3, EGLN1, AFF1, LAMC1, CNKSR3, HDAC4, NPAS3, SPTAN1, MYCN, PFKP, ADARB1, UBE3D, BNIP2,
IL1RAPL1, KLF12, EPHA3, EGLN3, PLCB1, ENPP2, SHB, DNAH14, TANC2, EYA1, CCSER1, SCN9A, PTPN11, FAM219A, CENPP, MAPRE2, FKBP5, CAB39, MMP12, NDFIP2, GSK3B, USP32, MPP2, PHC2, NEDD4L

Decreased expression (100):
IGF2, DDX1, GAPDH, AKAP12, PTMA, VIM, HSPA5, ACTG1, RPL23, HSP90AA1, EIF1, GULP1, RPS6, HSP90B1, ASH1L, HELZ, RPL19, RPLP1, TMSB10, RPL34, RPL35A, RBMS3, FTL, COL1A1, FNBP1,
FMN1, GOLGA4, NUCKS1, LSAMP, TPT1, TCF7L2, VCL, ARID4B, RBPJ, IER3, TENT5A, AP3B1, S100A6, NPEPPS, B2M, GNAS, EGR1, SPAG9, RAB1A, IGF2BP2, WAC, BPTF, HNRNPU, KPNB1, HMGB2,
MEIS2, RPS19, RPL38, RPL37A, ARIH1, LRFN5, IARS1, WDR45B, PSD3, H3-3B, CANX, PDE3A, MED13, COL3A1, MYO6, FNDC3B, CEP350, MARCKS, PPM1D, TRIO, PNISR, AFF4, TLK2, RPS29, CDC27,
NFAT5, PDE8A, TPM4, MSI2, RPS27A, HSPD1, BRAF, PLEKHA5, CCND1, ERBIN, SQSTM1, RPL36, NAP1L1, RPS14, TRA2A, KMT2E, OGA, PAN3, ZNF292, GDF15, LMNA, RPS23, ACBD3, CALD1, TNKS
